Organism: Homo sapiens
Source: Harmonizome dataset Carcinogenome Chemical Perturbation Carcinogenicity Signatures
Set type: small molecule perturbation
Association: gene-small molecule perturbation associations by differential expression of gene following small molecule perturbation
Measurement: gene expression by L1000 assay

Increased expression (31):
- LCN2 (lipocalin 2)
- MYLK (myosin light chain kinase)
- CIAO3 (cytosolic iron-sulfur assembly component 3)
- ATP11B (ATPase phospholipid transporting 11B (putative))
- IKBKE (inhibitor of nuclear factor kappa B kinase subunit epsilon)
- STIMATE (STIM activating enhancer)
- MTHFD2 (methylenetetrahydrofolate dehydrogenase (NADP+ dependent) 2, methenyltetrahydrofolate cyclohydrolase)
- GPER1 (G protein-coupled estrogen receptor 1)
- E2F2 (E2F transcription factor 2)
- CEP57 (centrosomal protein 57)
- PIH1D1 (PIH1 domain containing 1)
- GFOD1 (Gfo/Idh/MocA-like oxidoreductase domain containing 1)
- RXYLT1 (ribitol xylosyltransferase 1)
- CXCR4 (C-X-C motif chemokine receptor 4)
- SOCS2 (suppressor of cytokine signaling 2)
- HLA-DMA (major histocompatibility complex, class II, DM alpha)
- CYCS (cytochrome c, somatic)
- PCK2 (phosphoenolpyruvate carboxykinase 2, mitochondrial)
- TBP (TATA-box binding protein)
- TRIB3 (tribbles pseudokinase 3)
- EIF4EBP1 (eukaryotic translation initiation factor 4E binding protein 1)
- DCUN1D4 (defective in cullin neddylation 1 domain containing 4)
- ABCB6 (ATP binding cassette subfamily B member 6 (LAN blood group))
- NSDHL (NAD(P) dependent 3-beta-hydroxysteroid dehydrogenase NSDHL)
- ABHD4 (abhydrolase domain containing 4, N-acyl phospholipase B)
- RGS9BP (regulator of G protein signaling 9 binding protein)
- FZD7 (frizzled class receptor 7)
- JADE2 (jade family PHD finger 2)
- PRKCH (protein kinase C eta)
- PPARG (peroxisome proliferator activated receptor gamma)
- IL36RN (interleukin 36 receptor antagonist)

Decreased expression (24):
- PKIG (cAMP-dependent protein kinase inhibitor gamma)
- ZNF586 (zinc finger protein 586)
- ST6GALNAC2 (ST6 N-acetylgalactosaminide alpha-2,6-sialyltransferase 2)
- VAT1 (vesicle amine transport 1)
- PLK1 (polo like kinase 1)
- CCNB1 (cyclin B1)
- THAP11 (THAP domain containing 11)
- TARBP1 (tRNA guanosine 2 -O-methyltransferase TARBP1)
- COG7 (component of oligomeric golgi complex 7)
- ITFG1 (integrin alpha FG-GAP repeat containing 1)
- TLR4 (toll like receptor 4)
- CRELD2 (CRELD disulfide isomerase 2)
- PLEKHJ1 (pleckstrin homology domain containing J1)
- FASTKD5 (FASTK mitochondrial RNA regulator 5)
- OXA1L (OXA1L mitochondrial inner membrane insertase)
- GNAS (GNAS complex locus)
- PBX1 (PBX homeobox 1)
- CDC20 (cell division cycle 20)
- FGFR4 (fibroblast growth factor receptor 4)
- SNRNP35 (small nuclear ribonucleoprotein U11/U12 subunit 35)
- RRP12 (ribosomal RNA processing 12 homolog)
- ZNF134 (zinc finger protein 134)
- PCNA (proliferating cell nuclear antigen)
- FABP5 (fatty acid binding protein 5)

Set: CRCGN013_HEPG2_24H:L09
4-chloro-4'-aminodiphenylether 9.8 um perturbation at 24 h in HEPG2 (Carcinogenome)
